# Tianeptine

Organism: Homo sapiens
Source: Enrichr library LINCS L1000 Chem Pert Consensus Sigs
Set type: genes differentially expressed after treatment with a drug or compound
Resource: https://maayanlab.cloud/sigcom-lincs/#/Download

Up-regulated or higher (243):
CHAC1, PBX3, PCP4, DHRS3, MAGEA3, MYLIP, GPI, PNISR, HNMT, AKAP8L, ACTA2, MRPS31, ARID4B, IGF1, BLNK, ETFB, KRT19, CDKN3, REG3A, GLG1, PSCA, SPCS1, PCK2, TYMS, HES1,
PEG3, ZNF302, TMX4, NQO1, CBR3, NR2F1, HOXA11, REV3L, ADNP, PFDN5, TMEM97, CEP76, CCR7, LAMB1, NAXD, GATA2, TMT1A, CCP110, AKR1C1, CCNG1, KIF20A, ZNF184, AKR1B1, MEIS1, DLGAP5,
DEPTOR, YBX3, DDB2, MYCL, SMAD3, IFT27, TECR, ERCC5, TFF1, CEACAM5, TFF3, ALDH3A1, ESPL1, ID2, CDKN2C, ZMYM2, ARHGEF3, TCAF1, CCNG2, MAGEA6, BSCL2, CLCA2, WASF1, ASNS, TRIB3,
MATR3, COL14A1, TWIST1, KLHDC2, TCN1, ALDH1A1, NPIPA1, PLTP, KMT2A, DNAJB1, FZD2, SFRP4, SOX4, PTCH1, ANKRA2, LGR5, PTTG1, LTBP3, NFE2L2, UPF3B, RBM26, BRD8, MNS1, ZBED5, HMGB1,
SLC7A11, DDIT4, GREB1, HMMR, REG1A, GAS1, FXYD3, AKR1C2, GALNT12, SPG11, EYA2, MAF, HNRNPA1, ID1, POLG2, FANCL, BTG2, TOP2A, PHGDH, ARGLU1, TXNIP, SAXO6, FBLN1, ROBO1, SLC35E2B,
OSR2, ZNF638, IDH1, CACNA1D, IGFBP4, TLE1, EPHX1, ASF1A, CYBA, MDK, ID3, IFT74, MEIS2, TBC1D31, SNX1, MMP12, RBBP6, HOXA10, CSAD, MYLK, RUNX1T1, NPY, GPX2, SCPEP1, SMARCA2,
PGD, NUPR1, KAT6B, ECM1, NISCH, APOD, ARID1A, IGFBP5, TCF4, SMC4, SESN1, FABP6, EZH2, CCNB2, CEP68, THYN1, C1R, HMG20B, UQCRB, NDC80, TOX3, CYP1B1, CLEC11A, PAN2, SFRP1,
TBX3, GLT8D1, ECH1, NID2, MYCBP, VPS13B, DUOX2, KMT5B, S100P, PSPH, RECK, HOXC6, TIA1, PDIA4, FDXR, MARCKS, TOB1, RDH11, GOLGA8A, HSPA1A, PCMTD2, PSAT1, PERP, DYNC2LI1, MAGED1,
WNT5A, PDZRN3, NEK2, BUB1, NDN, TBL1XR1, PENK, ADD3, PIR, PASK, COL15A1, PLPP1, CPE, PDCD4, CDKN1B, PITX1, FAM117A, ZBTB18, INTS8, TASOR, PYCARD, ENPP2, OLFM4, UPF3A, OGN,
SPA17, MSMB, UBR5, CLCA4, PMS1, AKR1C3, HMGB2, IDH2, PARP2, PBX1, MFAP4, GOLGA8H, KRT13, PLXNB2, NUSAP1, LEF1, GABRP, DGKA

Down-regulated or lower (244):
ABCA3 ACOT9 ADAM19 ADGRF5 ADGRG2 ADGRG6 ADM AGTR1 AK4 ALCAM ALOX5AP AMD1 ANOS1 ANXA1 AREG ARG1 ARHGAP29 ARHGDIB ARL4C ATF3 ATP6V0B ATP6V1B2 ATP6V1D BCAT1 BCL2A1
BCL7B BMP2 C1QB C3AR1 C4BPA CA2 CAV2 CCDC68 CCND3 CCT5 CD300A CD53 CD55 CD59 CEBPD CFH CLEC7A CLIC5 COQ10B CXCL14 CXCL8 DDX21 DKK1 DLC1 DOK5
DRAM1 DSG1 DUSP3 DUSP4 DUSP5 DUSP6 EFNB2 EGR1 EGR3 EHD4 EIF5A EMP1 EPHA2 ETV5 EZR F2RL1 F3 FABP7 FAM107A FAR2 FERMT2 FLRT3 FOLR1 FOSB FOSL1
FOXO3 FPR1 GAB2 GAL GCH1 GEM GLS GOLT1B GPRC5A GSTO1 GUCY1A1 HAL HBEGF HDAC9 HMGA2 HOPX HPGD ICAM1 IER3 IFI27 IFITM1 IGF2BP2 IL1RAP IL4R IL6
ILK INHBA ITGA3 ITGA5 ITGB2 ITPR3 JMJD6 KLF6 KLF7 KRT1 KRT18 KRT2 KRT23 LAMC2 LAMP3 LAPTM5 LIF LIMCH1 LMCD1 LPCAT1 LPL LPP LRRC59 LRRFIP1 MAFF
MCL1 MET MFHAS1 MGLL MICAL2 MMP19 MMP9 MSLN MSN MYC NAMPT NDEL1 NEDD9 NFAT5 NPC1 NR4A3 NRIP3 OSTM1 PAPSS2 PDP1 PDZD2 PFDN2 PFKFB3 PHLDA1 PHLDA2
PIM1 PLA2G15 PLAUR PLEKHB2 PLLP PLS3 PMAIP1 PMM2 PNMA2 PON3 PPA1 PPIF PPRC1 PTGS2 PTPN1 PTTG1IP PTX3 PUM3 RAB32 RAI14 RAPGEF5 RBPMS RCAN1 RELB RFTN1
RGCC RGS2 RGS4 RIPK2 RNASE1 RRAGD RRAS2 SCG2 SDC4 SEC14L1 SELL SERPINB1 SFTPA2 SFTPB SFTPC SFTPD SLC17A5 SLC19A2 SLC20A1 SLC34A2 SLC39A14 SLC39A8 SLCO2A1 SLCO4A1 SLPI
SMS SMYD2 SPATA2L SPINK2 SPP1 SPRED2 SPRY1 SPRY2 SPRY4 SSR3 ST6GALNAC5 STC1 STK17A STX1A STX3 SULT1C2 TACSTD2 TAGLN2 TBX2 TFPI TFPI2 TFRC THBD TICAM1 TLR2
TM4SF1 TNFAIP3 TNFRSF12A TOMM34 TP53BP2 TREM1 TRIB1 TUBB2A TYROBP TYRP1 UGCG UPP1 VAMP8 VCAM1 VGLL4 VNN1 VSIG4 WWC1 ZFP36
